CPC012 A549 6H-km00799-10.0
Homo sapiens, Enrichr library LINCS L1000 Chem Pert

Set type: genes differentially expressed after treatment with a drug or compound
Resource: https://clue.io/

Up-regulated or higher (83):
- NPM1 (nucleophosmin 1)
- DPT (dermatopontin)
- NR2E3 (nuclear receptor subfamily 2 group E member 3)
- SEC63 (SEC63 protein translocation regulator)
- KHDRBS3 (KH RNA binding domain containing, signal transduction associated 3)
- CCKBR (cholecystokinin B receptor)
- TBC1D31 (TBC1 domain family member 31)
- KIF22 (kinesin family member 22)
- AFM (afamin)
- ICAM3 (intercellular adhesion molecule 3)
- CAPN10 (calpain 10)
- TIMELESS (timeless circadian regulator)
- CBLL1 (Cbl proto-oncogene like 1)
- EPS8 (EGFR pathway substrate 8, signaling adaptor)
- ITGB3 (integrin subunit beta 3)
- PMPCA (peptidase, mitochondrial processing subunit alpha)
- ADSL (adenylosuccinate lyase)
- NPBWR2 (neuropeptides B and W receptor 2)
- DGCR6L (DiGeorge syndrome critical region gene 6 like)
- AAGAB (alpha and gamma adaptin binding protein)
- NRG1 (neuregulin 1)
- TRAPPC3 (trafficking protein particle complex subunit 3)
- ETV2 (ETS variant transcription factor 2)
- ATF4 (activating transcription factor 4)
- DDB2 (damage specific DNA binding protein 2)
- GZMH (granzyme H)
- GTF2E2 (general transcription factor IIE subunit 2)
- GABBR2 (gamma-aminobutyric acid type B receptor subunit 2)
- TOP2A (DNA topoisomerase II alpha)
- SNX6 (sorting nexin 6)
- RTN3 (reticulon 3)
- KBTBD11 (kelch repeat and BTB domain containing 11)
- PAGR1 (PAXIP1 associated glutamate rich protein 1)
- DRD1 (dopamine receptor D1)
- DLX5 (distal-less homeobox 5)
- CD163 (CD163 molecule)
- GRK6 (G protein-coupled receptor kinase 6)
- CHRNG (cholinergic receptor nicotinic gamma subunit)
- CNOT8 (CCR4-NOT transcription complex subunit 8)
- CASC3 (CASC3 exon junction complex subunit)
- NR2F6 (nuclear receptor subfamily 2 group F member 6)
- GPER1 (G protein-coupled estrogen receptor 1)
- KAT7 (lysine acetyltransferase 7)
- ST3GAL6 (ST3 beta-galactoside alpha-2,3-sialyltransferase 6)
- ACO2 (aconitase 2)
- GRM1 (glutamate metabotropic receptor 1)
- STXBP1 (syntaxin binding protein 1)
- CRYZ (crystallin zeta)
- ARL4D (ARF like GTPase 4D)
- ARL4A (ARF like GTPase 4A)
- WASHC3 (WASH complex subunit 3)
- GAR1 (GAR1 ribonucleoprotein)
- AOAH (acyloxyacyl hydrolase)
- HIGD2A (HIG1 hypoxia inducible domain family member 2A)
- IFI44L (interferon induced protein 44 like)
- RARB (retinoic acid receptor beta)
- EEF1D (eukaryotic translation elongation factor 1 delta)
- ADCY3 (adenylate cyclase 3)
- CNOT3 (CCR4-NOT transcription complex subunit 3)
- DMP1 (dentin matrix acidic phosphoprotein 1)
- DECR2 (2,4-dienoyl-CoA reductase 2)
- CASKIN2 (CASK interacting protein 2)
- NUP93 (nucleoporin 93)
- HBS1L (HBS1 like translational GTPase)
- PTK2B (protein tyrosine kinase 2 beta)
- XIST (X inactive specific transcript)
- PRY (PTPN13 like Y-linked)
- FUBP1 (far upstream element binding protein 1)
- CASP6 (caspase 6)
- REG1CP (regenerating family member 1 gamma, pseudogene)
- HIGD1B (HIG1 hypoxia inducible domain family member 1B)
- PMP22 (peripheral myelin protein 22)
- BABAM2 (BRISC and BRCA1 A complex member 2)
- ATP9A (ATPase phospholipid transporting 9A)
- PNLIPRP2 (pancreatic lipase related protein 2 (gene/pseudogene))
- ELAVL2 (ELAV like RNA binding protein 2)
- TERF2IP (TERF2 interacting protein)
- CCDC81 (coiled-coil domain containing 81)
- FAM163A (family with sequence similarity 163 member A)
- BAG5 (BAG cochaperone 5)
- ASMT (acetylserotonin O-methyltransferase)
- ATN1 (atrophin 1)
- CALU (calumenin)

Down-regulated or lower (29):
- ZZEF1 (zinc finger ZZ-type and EF-hand domain containing 1)
- CENPS (centromere protein S)
- NR3C1 (nuclear receptor subfamily 3 group C member 1)
- KRT31 (keratin 31)
- AGPAT4 (1-acylglycerol-3-phosphate O-acyltransferase 4)
- ZYX (zyxin)
- CDC14B (cell division cycle 14B)
- SESN1 (sestrin 1)
- TJP1 (tight junction protein 1)
- ZSCAN12 (zinc finger and SCAN domain containing 12)
- CASP1 (caspase 1)
- NALF1 (NALCN channel auxiliary factor 1)
- TNIP1 (TNFAIP3 interacting protein 1)
- ITCH (itchy E3 ubiquitin protein ligase)
- AURKA (aurora kinase A)
- CTTN (cortactin)
- COBLL1 (cordon-bleu WH2 repeat protein like 1)
- FKBP4 (FKBP prolyl isomerase 4)
- INSL3 (insulin like 3)
- FAM153A (family with sequence similarity 153 member A)
- EBLN2 (endogenous Bornavirus like nucleoprotein 2)
- SIKE1 (suppressor of IKBKE 1)
- FAM149B1 (family with sequence similarity 149 member B1)
- CMAS (cytidine monophosphate N-acetylneuraminic acid synthetase)
- BAHCC1 (BAH domain and coiled-coil containing 1)
- PREPL (prolyl endopeptidase like)
- CHRNA5 (cholinergic receptor nicotinic alpha 5 subunit)
- ZSCAN16 (zinc finger and SCAN domain containing 16)
- EED (embryonic ectoderm development)
